BRD-K66434795
Homo sapiens, Harmonizome dataset LINCS L1000 CMAP Chemical Perturbation Consensus Signatures

Set type: small molecule perturbation
Association: gene-small molecule associations by differential expression of gene following small molecule perturbation
Measurement: gene expression by L1000 assay

Increased expression (294):
PPCS, H4C7, SLC49A3, CENPN, PCDHA9, FCGR1A, CRYBB2P1, H4C1, BRME1, ZNF440, HESX1, ADAT1, RNF186, TRMU, DHX58, PAFAH2, OR11A1, MTNAP1, TRIM45, CABP5, MFSD11, NAGK, CDKN2C, KRT32, OGN,
PDC, TRMT2B, IGFLR1, PCDHA10, SLC25A21, SYNJ2BP, MBTD1, TBX1, TIMM17B, THAP9, WDR25, RTEL1, OCM2, DBF4B, LRP1B, OR7A17, ZNF573, TMEM208, PKDREJ, SLC5A12, PIGB, HEXA-AS1, CST5, EXOG, SLC6A7,
ZNF471, CEP152, CHRNA6, MYBL1, TAS2R8, ARVCF, COL9A3, ANGEL1, ALOX12B, ACSF2, CCDC71, RNASEH1, CRHR2, JPH2, WDR76, PSMD7, ASB4, PVT1, SMIM2, SIVA1, SDHA, EDN3, SLC15A1, SSTR1, PLAGL1,
OR3A3, CRYBB1, ZMYM1, THRB, ZNF484, DCLK2, GINS2, TIA1, RBL1, PCDHGB5, BCL7C, ZSCAN12, RNH1, TRIM14, NPFFR1, DENND5B, GLCE, TAF9B, CHRNB4, TK1, ACE, ZNF362, SPOCK3, DPF1, PGAP1,
PRR13, THAP7, CDY1, C17orf75, UBA3, ZNF180, NDUFA6, ROR2, RFWD3, S1PR5, DKK2, HELLS, FPR3, NDUFA9, SMO, CCDC121, NBR2, ORMDL2, COASY, RTCB, COQ6, H3-3B, NAIP, SLC16A6, FGF2,
AGRP, PRLH, NUP43, MOBP, KRT85, CBX8, LHCGR, DDT, TRIM36, DEPDC1B, SEC14L1P1, LINC01587, CCDC181, TRPM8, CCT8L2, ANKH, LORICRIN, SLC16A10, RPS6KA1, B3GALT1, HSD11B2, BPESC1, NXPH3, ARSF, XCR1,
COA1, ADIPOQ, SEMA6D, ZNF112, DOT1L, CYB5R2, GTF2H2B, GDNF, ESR2, INSL6, PTMA, CENPQ, KIR3DL1, MLH1, TAOK1, KRTAP5-8, SLC19A3, NPIPB3, IPPK, MBTPS2, DPY19L1P1, MYCNOS, ZNF207, GLP2R, OR2B6,
SNRPD3, MYO7B, GDAP1, SDHAP1, ERC2, H2BC17, SLC28A2, OR10J1, DUS2, KIF24, PBLD, GGCT, SLC30A3, AGBL3, SLC35F6, RAD54B, NDUFA2, PPT1, SRSF7, TMEM223, TRAPPC13, MLNR, MPHOSPH6, TUSC3, ATP6V0B,
SLC2A11, MTRF1L, CBX3, APRT, MLN, HSF4, ZNF76, COQ8B, PPP4R4, DMP1, PIWIL1, SBSPON, USP49, DGCR6L, WIF1, MYL6, LPAR4, H2AC14, PPY2P, SYNGR2, ZNF701, EXOSC9, TRNAU1AP, HFE, IL17RC,
BCO1, ZNF391, LINS1, SNRPB, G6PC3, SECTM1, USP53, MAGIX, BUB3, NPPC, CCDC134, DCLRE1A, KRT36, TMEM165, SLC25A1, PRDM13, LRRTM4, GPD1, TMBIM4, ANXA9, MOB1A, SIGLEC1, VENTXP1, MSRA, CEACAM3,
STK32B, SLC4A8, ZFP30, VHL, PRKAG1, NPY2R, MCPH1, GINS4, RAN, ACADS, MAGEA1, ERI2, GPATCH4, UQCR10, PYGO1, AVPR2, ASPHD1, SIGLEC7, PFKFB4, PLP2, TRADD, DSCR4, ABCD2, SRSF3, CCDC144A,
MAML3, ATP8B1, PEX11A, PEX12, BRINP3, RBBP7, CNTLN, RAD51C, RPL23AP32, ZNF205-AS1, KRTAP4-7, PATJ, CARHSP1, OR2W1, KLHL23, TEX264, POGLUT1, GPS1, IFNW1

Decreased expression (194):
USP20, GATAD2A, TMEM131L, P4HA2, C11orf24, POU2AF1, SLC12A8, GUCY1B1, IL4R, ATP2C1, ABCB6, TXNRD1, PDGFRB, JAG1, PCDH17, EIF4G3, NPC1, SMAD7, CRISPLD2, HCLS1, APOA2, NID1, TCEAL4, ST6GAL1, YARS1,
GFPT1, PAX8, PEX5, DYRK2, LRRC32, PCK2, ELMO1, MARK4, CMAHP, CLIP3, STK17B, PPP1R15A, PRUNE1, GPR183, GOLIM4, ZNF444, JCAD, TNC, CREB3L1, GP1BA, CAMSAP1, SELL, FBXO42, PEX6, DENND5A,
PFKM, CLCN6, VCAN, SNTB1, AREG, KLF13, JCHAIN, CAPN1, CELF2, SLC12A6, BCL7B, NUP133, CYTIP, PMPCA, NOTCH3, RAB6A, LMCD1, DYNLL1, PLAA, SERPINH1, OSBP, KMT5B, SPTAN1, ARID3B, UBE2Q1,
DFFB, MZB1, FZD4, CRY2, RIPK2, SLC43A1, MALT1, MFHAS1, MMP1, MXD1, SLC17A9, CD14, NNT, GNA15, PYGL, FAM110B, NFAT5, KCNS3, GFI1B, MAP1A, ZBTB43, EFNB2, SELP, RRAGD, BBS1,
CHST2, CBLB, GSK3B, PRKCI, PHACTR1, AHSG, AARS1, MEN1, EDEM3, ZBTB18, ANKS1A, GMEB2, CR1, SMURF1, KLF12, PER1, LRRK1, NSD3, SYNE3, ARPC1A, CD53, GOT1, PRKX, PITRM1, GTF2IRD1,
ARHGEF2, GYS1, FTH1, LRRC47, TRIB3, SEM1, PSG7, ELL, PDIA5, FBXL14, DGKI, SLAMF1, TP53BP2, FMO3, SMG5, ATG13, ATP7B, CX3CR1, CTNND1, TOB2, TSC1, TNFAIP3, MYLK, DHPS, ADAM19,
FBXL2, C1GALT1, FAM117A, STX11, DLGAP5, UBAC1, TNF, TNFRSF17, CD48, PRKAB2, CD38, FPR1, ASB6, ARHGAP26, YES1, LTBP1, AIM2, NID2, LIPG, ZDHHC18, ALDH3A2, RTN3, EIF2AK3, BIN2, STK24,
RGS9, SHMT2, IL24, FYN, ATP2A2, PHC1, VPS51, SARS1, KLHL21, EGFR, TM9SF4, DENND1C, ICAM2, TIMP3, PPP2CB, SIAH2, RAP2B, ASNS, ASMTL
